Organism: Mus musculus (genes given as human orthologs)
Source: Harmonizome dataset RummaGEO Drug Perturbation Signatures
Set type: drug perturbation
Association: gene-drug perturbation associations by differential expression of gene following drug perturbation
Measurement: gene expression by RNA-seq

Increased expression (26):
EYA1 IL11RA LCN2 TSKU MCIDAS ANXA3 NXPH2 REXO2 SLC29A1 SMOC2 TMEM35A HNMT ATP2B2 BPI ZNF185 PCDHA11 VCAM1 SULT1A1 LRP4 COQ8A EPS8 CD70 PRXL2A ASB13 TSPYL2
PNMA8B

Decreased expression (125):
WNT7B GPR39 M1AP CISH CDKN1A B3GLCT PRPH MRAP TNC ANXA2 TEX38 ARHGEF10L AVPI1 CHRNA2 FKBP5 PNPO PLEKHG4 SDC1 GDF6 MBP COL7A1 BEAN1 ABCB1 SEPTIN5 PRRX2
CCN5 KRT82 SBSN RIN1 INPP5J KLHL30 PCOLCE2 CRYBB1 OLFML2B MEGF10 BAAT TXNDC2 KCNAB3 RAMP1 UBE2N NAP1L2 WNT10B RNF180 PTPRN GPR139 PRR7 STARD3NL MMP11 CEMIP FAXDC2
YDJC C2orf80 POPDC3 S100A3 UCHL1 ZNF786 UBE2QL1 NRIP3 CLSTN3 SFRP4 DOK1 ONECUT2 GSS CRYGA BRINP2 INAVA NUDT4 NLRP10 ISLR2 TSPAN11 CITED4 FRMD5 CNTNAP5 NAGS ADARB1
STMN4 DLX3 GFI1 S100A4 MMP10 NRCAM LRRFIP1 CGREF1 SCGB1C1 C19orf33 CADM4 USP43 PCYT1A TPPP3 CDKN2B TRPM6 TNFRSF11B ADGRA1 KL MDFI TPST2 LRTM1 PDIA4 LMNA PANX3
TPM4 MAP1A ZG16 COL8A1 SLC35E4 REM2 PORCN S100A6 MMP14 RPP25 PTGFR CDSN CRYBA4 DPYSL3 ECEL1 TIMP1 GPC1 RIMS2 SFRP2 CDH15 TMEM71 MGST2 WWP2 IL25 FAM110A

Gene list: GSE200502_2_v_1_testosterone_mouse
ovary control biol rep strain c57bl/6nhsd age (weeks) 16 time week6 vs ovary biol rep strain c57bl/6nhsd age (weeks) testosterone time (RummaGEO, )
Study: GSE200502
Link: https://rummageo.com/term-search?q=GSE200502
